Organism: Homo sapiens
Source: Harmonizome dataset Sci-Plex Drug Perturbation Signatures
Set type: drug perturbation
Association: gene-drug perturbation associations by differential expression of gene following drug perturbation
Measurement: gene expression by RNA-seq

Increased expression (500):
FLNA, HBG1, MUSK, ZNF609, MAML2, PPP1R9B, MAN1A1, CALN1, ZMYM4, YES1, PHIP, PRRC2C, LARP1, FAM13A, ANK3, PUM1, CDKAL1, ANKRD11, RIPOR3, LDLR, RPL4, SNX9, PPP1R12A, SETD2, CCNI,
AKAP9, UNC13D, STAT3, NFIA, SRSF10, EIF4G3, FBXL13, CSNK2A2, ARHGAP24, HLCS, PTPN7, BCAS3, PPP2R5C, JMJD1C, RPLP1, CALU, CNOT10, CDC42BPA, SNX29, PPIB, FRYL, NOP58, FTL, ANKRD17, SFPQ,
DNMT1, MAPKAPK2, RAB31, MACROH2A1, CAPZA1, CD2AP, ANP32B, SLC6A6, OLA1, ENO1, PLEC, IMMP2L, ZDHHC14, HNRNPU, RANBP9, HIP1, WDR33, ABCA7, HUWE1, PTK2, TUBA1B, TMC6, PIK3CB, LIN54, CRADD,
MFGE8, ACVR1, AFDN, LRP8, SQSTM1, ASAP1, TET1, CBFA2T2, TGFB1, TMOD3, PSME4, COG5, TPI1, TRRAP, ETV1, LATS1, DENND1A, SLC43A3, KIF13A, TNIK, ZMYND8, CLIC1, PAICS, SRRM2, TEX2,
E2F3, PHYKPL, UBE4B, ST3GAL2, AGO2, ARPC2, UBA52, PLIN3, ACTR2, FDPS, ARIH2, SIMC1, EZH2, CHCHD3, EEF2, CCDC91, PNPT1, AK1, BTRC, SRSF11, HOOK3, TTC28, TRIM37, H2AC6, SMURF1,
TMEM41A, MARCHF6, GTF2F2, BIRC6, FANCL, UBA2, AHNAK, SETD5, KPNA2, PFKFB4, UNK, CST3, LYL1, CR1L, FAM222B, SESN2, HSPD1, POLR2D, LIN9, URM1, COX5B, NCOA3, RAB10, SLC25A21, TGOLN2,
SRPK1, CD63, N4BP2, MCU, PIGL, MED23, KCNH5, COG7, BTNL9, RPS6KC1, ATM, EFCAB10, SLC10A7, TCF7L2, CDK5RAP2, SMARCA4, RAB1A, FAM174B, UVRAG, SCMH1, SCN9A, MCM4, SLC6A8, DDX56, NAA35,
ZBTB38, KMT5B, EIF3A, HIF1A, MAST2, ATOSA, RAB3GAP2, IQSEC2, VARS1, INVS, DGLUCY, TMBIM6, TOP2A, TCF20, ARHGEF2, RNF217, TIMP1, FXN, EIF3K, CEP57L1, TLN1, LAPTM4B, KCTD20, ITGAV, GRIN2D,
RAD23B, SLCO2B1, SP3, RAPGEF2, ELP2, ANTXR2, DDX46, VWDE, RAI14, HNRNPA2B1, WDR44, BLVRB, ZNF800, SMG7, SPNS1, VRK1, MADD, RUNX1, STRN, KPNB1, SUCLG2, USP15, ITGA5, ADAMTS14, BRCA1,
SEC22C, MCM3AP, EIF3L, NSUN2, AHI1, KLHDC10, SASH1, MACO1, SLC16A1, PHF19, RPTOR, ECI1, HELZ, NFATC2IP, LIMK2, WAC, CNOT1, RPS5, FYB1, OXCT1, NIBAN1, HSPB1, ANKIB1, WDHD1, C1RL,
BUB1, LMNA, PRR11, IGF2BP1, ACOD1, STT3A, CEBPZOS, DNAJC11, NUDT3, PPM1D, CENPK, DHX30, ABI2, PHF20, CARS1, GSK3B, DCAF7, TFPI, DLGAP5, QSER1, SPIRE1, AFG2A, WDR73, TP53BP1, GNAS,
XPR1, CLYBL, ADH5, KLHDC3, TSPAN14, CREB1, SOS2, PTGER3, IFRD1, MAP4K3, PRICKLE1, PPTC7, PLA2G12A, SIPA1L1, EPC2, DPY19L1, STK24, RBM20, ARL6IP1, TFF1, CRY2, NDUFAF6, LRSAM1, SIK2, NR6A1,
CXXC5, FOXP1, HMGCL, FAABTP, LMAN1, SEPTIN6, ITGA2B, MAPKAPK3, METTL15, SPG7, TTL, PTGES2, CLSTN1, DDX5, GTF2F1, KCMF1, SHPRH, CORO1C, NSRP1, RHOBTB3, NCAPG2, NUP43, TFR2, GFM2, NUP153,
TDG, SET, PLEKHA5, THSD4, CHD7, NAV1, F2R, ELF4, SLC25A17, PPHLN1, FLNB, HLA-E, ARHGAP15, RAB27A, PPP1R12B, ELOF1, CMBL, ABO, ARID3A, ABL1, ZNF100, WDR4, RAP1B, EGFL7, CUX1,
ATP6V0A2, SNRPA, ZC3H7B, PRKD3, GABRG3, GNS, CNTRL, E2F7, DMTF1, NR2F2, ADSS2, ADAM17, PRR16, CRY1, TOP2B, SMC4, GFM1, SELENOI, DHX37, SYMPK, SFXN1, DPP9, CSNK1A1, SNX13, LRRFIP2,
SAMD4B, SIL1, SERINC5, CCDC137, WNK1, XIAP, ECI2, LDHA, HMBS, SRPK2, KIF2A, PRPSAP1, NEMF, SHQ1, CHID1, FBXO33, CAPN2, DYRK1A, ZNF846, AXIN1, USP9X, ABHD18, ATP6V0B, LDHB, CHD1,
CENPO, KIF22, ZNF7, GALNT5, NFATC3, NCLN, ADAMTS3, OAZ1, XPO4, LSG1, ACBD3, DNM1, PSMD8, TNFRSF10B, BUB1B, RBM38, RBM19, PELP1, ABCF2, DNAJC5, MYDGF, UFD1, RPL11, SEC63, SF3A2,
DCP2, CALM1, SGMS1, FAM184A, HYOU1, CCDC85B, LIMS1, TEC, TRAPPC11, GBE1, PRKD2, DTNBP1, RUBCN, RNF111, ZNF367, RAB27B, ADGRE5, CD44, SSBP1, MRRF, SMG9, UBE2Z, METAP2, CTNNA1, CLPTM1,
MEGF8, RBM25, CTBS, SACM1L, GDF15, RAN, SSBP4, NIBAN2, ZNF37A, MED13, KLHL27, HIBCH, TNRC6A, PRKAR1B, PPP1R10, C19orf53, RPS10, TUT4, SLC25A12, CADM2, UBE4A, CDK5RAP1, TRIP4, TMEM117, TBL1XR1,
UBE2I, RPAP2, CNOT6L, LRRFIP1, SERPINB6, SMAD3, SCD, EZR, RAVER1, HACD3, USP45, ESYT2, GTF3C5, PPM1E, PCMT1, COPE, ZMYM5, CERCAM, CCT6A, GRAP2, MIPEP, ERCC6, ZFAND6, ZDHHC5, TMEM135

Decreased expression (500):
ARL15, SMYD3, EPB41, ADGRB3, KRT8, PRKCB, ZFPM2, CHD9, ATF7IP2, MED13L, PRKCA, AGAP1, PARD3B, EIF3H, HIPK2, RERE, CTBP2, SQLE, VCL, PRELID2, HSP90B1, ACSS2, TFCP2, DLGAP3, MLXIP,
HSPA5, MYO18B, USP32, ACTN4, PABPC1, ANO10, FBXW7, MAP4, WWOX, SREBF2, TYW1, TAF1, NUSAP1, WTAP, RFX3, TASOR2, PHKB, HSP90AA1, NSD1, MARCHF3, ITFG1, BICRAL, ZFAND3, LUC7L, POM121,
CCDC57, SLC38A1, SFSWAP, PCDH9, PRKCSH, LOC112694756, CRPPA, ATP2A3, ZEB2, SAMSN1, PPP4R3B, DNAJC1, RORA, CENPE, NCAM2, PHF3, DYNC1LI2, ELP4, RABEP1, PTBP3, NR2C1, STRN3, CSE1L, DLG1, KHDC4,
FHIT, TRPC4AP, PHACTR4, BCOR, KIF14, MYO1D, BICD1, TTC17, OGDH, NUCKS1, PHACTR2, MPHOSPH9, MSI2, P4HA1, GOLM2, AP2B1, TFDP2, GOLPH3L, ZFYVE9, SSBP3, AFF1, GART, VAPA, BCR, UBAC2,
FER, SMC5, EDEM3, ELOVL6, CAMK2G, SKIC3, NLN, LARP4B, NFAT5, FKBP5, PCM1, PPP6R2, NRDC, ATXN2, CFLAR, CMIP, HMBOX1, TCF3, TTLL10, ABHD3, RBBP6, DCAF16, SLC12A6, RPRD2, STK4,
STXBP4, ETV6, AHDC1, PRKX, RO60, KTN1, SPG11, TGFBR3, GPBP1, GPHRA, RABL6, ST8SIA6, TBCK, ADIPOR2, RNF216, TRIP11, AHCTF1, NFYC, POGZ, PRRC2B, MAP3K5, SLC25A1, MEIS2, RBM15, FBH1,
HNRNPUL1, EIF3M, SERGEF, ARIH1, MKI67, PRAME, SHLD2, SUPT6H, BCL2L1, STIM1, NOL9, KIAA1958, TMEM116, STAU1, ITFG2, REV3L, CYFIP1, CDK17, SLC19A1, ITGB5, CENPP, HERC2, KIAA0319L, RNF169, EXOC6,
MIA3, TBC1D5, FANCD2, SDCCAG8, PPFIA1, SMC1A, TIAM2, PDS5A, RBM10, AZIN1, RPL28, DMXL1, PTRH2, ARFGEF1, WARS1, RDX, TPP2, DSTN, UTP20, MON2, MTHFD1L, RREB1, FAM171A1, FBXO42, RPL8,
DCHS2, MMAB, USP48, PTPRC, USP8, NUDCD3, RRBP1, AIG1, ENSA, OGA, PCCA, RAB28, MZF1, SUMF1, TCF12, JPT1, RPSA, SLC25A37, ZNF292, SEPTIN9, CMPK1, MARK3, PTPRB, ZRANB3, KAT6A,
ADAM10, XPOT, SCFD1, PLEKHM2, TANC2, ARFIP1, MMS22L, CNTNAP2, BPTF, DHX57, MTHFR, STAT5A, DSTYK, ZBTB20, ZNF518A, POLR2B, PDSS2, SCFD2, CLASP1, ROCK1, IPO9, DLG5, SYNCRIP, ATRN, WDPCP,
CEP170, NCOR1, WDFY2, SZRD1, PRCC, SNAP29, MACC1, SUPT16H, TUBB, PTPN4, RPS7, ST3GAL3, PTPN12, TSC22D2, YEATS2, COX8A, INO80D, TAF4, ANLN, MOB1B, DEK, DECR1, HNRNPF, HDLBP, HMGCR,
MTR, FUBP1, TAC4, HDGF, ADARB1, SSBP2, PPME1, WASL, GNPDA1, ENOX2, ANAPC16, ERBIN, CTNNBIP1, KHDRBS1, ZRANB2, SENP1, MED24, MASTL, DNM2, SNX1, NUP133, UBN2, GALNTL6, EGLN1, PIK3C2A,
DNAJC3, SCAP, FAR1, FOXJ3, LRRC41, ZC3H13, H1-10, RBL1, PCED1B, ZDHHC17, TENT4B, RFWD3, UBB, SNX25, AATF, MITF, NUP98, TOR1B, PLCB1, PTK2B, GPC5, RIPK1, ELOVL5, TMED10, ATP5MC3,
TMPO, SEC11A, UBE2R2, UBR4, HSPA4L, KNL1, TNRC18, ZC3H7A, RPS19, RPL7L1, TRPC1, MYO18A, KMT2E, GNB1, GABPB2, SMG6, ARB2A, G3BP1, TNKS, GUSB, TXN2, VPS35L, DIP2B, FKBP15, RPL3,
ALG8, GIGYF2, CORO2A, RAP1GDS1, ZBTB11, WDR45, RBM14-RBM4, SNX2, MCM9, ELP3, SNX3, IQCB1, PARP1, SSX2IP, POLR1A, PPM1H, PPP1CC, ESYT1, PTP4A2, CANX, CCNA2, TMEM63A, ARID4A, ATP5F1D, TSLIG1,
DGKD, POU2F1, MAPKAP1, SH3D19, SNAPC3, QRICH1, SCLT1, HP1BP3, ZFYVE28, ABL2, DCTN4, KANTR, ZNF215, MANBA, RSRC2, UBE3C, FCHO2, FBXL18, ANKRD28, VRK2, FN1, UBE3A, GGPS1, CUL4A, EIF1AX,
RABEPK, NANS, HDAC8, ATAD2, LTBP4, SLC2A1, PHC3, PCNP, BRD4, PRKDC, DHX29, COMT, C4orf36, WDR37, LARP4, YIPF4, TBCD, AUH, MESD, PI4KA, AKAP10, SRRM1, UGCG, PFN1, MYB,
WSB1, HMGB1, TUBA1C, CDK19, STX5, RPS2, BCL6, ANAPC10, DDB1, FAM117A, RNF182, RAB33B, COG4, HMGCS1, DENND5B, MYO19, STYXL1, ZNF746, NLK, CCDC14, TIPRL, NLRP1, MAP1B, PIK3CA, TNFRSF10A,
CCT3, ZNF785, AAK1, RCL1, UBAP2, AP2A1, ZDHHC20, H4C8, BLTP3B, MTMR14, SLC33A1, TMEM50B, APBA2, PRKAA1, RPL35, MIGA1, EPS15, PNKP, DNAJC10, ETF1, FYCO1, SMAP1, MRPS18B, TRPM7, VTA1,
FARS2, APPBP2, KBTBD2, BIN3, EXOSC1, KIDINS220, DYNC2I2, ASCC2, COCH, VCF1, CEP162, VPS36, KIFC1, AGO4, INCENP, PPIP5K2, SAFB2, ANKFY1, ANKS6, LMAN2, DEPDC5, ZC3H3, DLK1, GAB2, CDC73

Gene set: K562_GSK J1_10µM_24h
GSK J1 10µM perturbation in K562 cell line at 24h timepoint (Sci-Plex)
